# letrozole

Organism: Homo sapiens
Source: DSigDB
Evidence: expression signature from Connectivity Map microarrays

Down in HL60 cells (3):
- CCL2 (C-C motif chemokine ligand 2)
- ENPP2 (ectonucleotide pyrophosphatase/phosphodiesterase 2)
- IL1B (interleukin 1 beta)

Up in HL60 cells (25):
SLC13A3, SERPINE1, UPP1, AREG, FKBP5, ADORA3, CCNA1, TPST1, IL13RA1, MAFB, FLT3, CXCR4, ZBTB16, IL1R2, TSC22D3, RHOH, KLF9, SDC2, RHOB, ACSL1, OLAH, FPR1, PER1, FGR, PRKAR2B

Up in MCF7 cells (2):
- ATP6V1A (ATPase H+ transporting V1 subunit A)
- TAF9B (TATA-box binding protein associated factor 9b)

Down in PC3 cells (1):
- PXN (paxillin)

Up in PC3 cells (1):
TRMO
